Organism: Homo sapiens
Source: Enrichr library LINCS L1000 Chem Pert
Set type: genes differentially expressed after treatment with a drug or compound
Resource: https://clue.io/

Up-regulated or higher (72):
ACTC1, ADO, ALDH2, ARID5B, ARL8B, ATP1B1, ATP2B4, BCL3, BPIFA1, CD58, CDKN1C, CNN1, CRYAB, CYP1B1, CYP51A1, DBI, DDX17, DSTN, EFNA1, EPAS1, FBLN1, FLRT3, FNBP1, FOLR1, FTH1,
GABARAPL1, GADD45B, GLS, GPX3, GSDME, HACD1, HMOX1, HOPX, HSPB8, IL1RN, IL32, ITGAV, ITM2A, KDM5B, KRT14, KRT16, KRT17, LBH, LGALS3, LPL, LTBP3, MBNL2, ME1, MINDY1, MN1,
MTSS1, NACC2, NEFH, NRBF2, NUPR1, NXN, PDZD2, PDZK1IP1, PLCB4, PRUNE1, RAB6A, RAMP1, REEP1, SH3BGRL, SLC25A4, SSBP2, ST6GAL1, TNFAIP8, TNS1, TSC22D3, VAV3, ZCCHC24

Down-regulated or lower (111):
- PDE4B (phosphodiesterase 4B)
- MCM5 (minichromosome maintenance complex component 5)
- CDC6 (cell division cycle 6)
- H1-10 (H1.10 linker histone)
- PRIM1 (DNA primase subunit 1)
- HELLS (helicase, lymphoid specific)
- ORC6 (origin recognition complex subunit 6)
- JUN (Jun proto-oncogene, AP-1 transcription factor subunit)
- SUV39H1 (SUV39H1 histone lysine methyltransferase)
- TMPO (thymopoietin)
- TYMS (thymidylate synthetase)
- UBE2C (ubiquitin conjugating enzyme E2 C)
- HNRNPAB (heterogeneous nuclear ribonucleoprotein A/B)
- KNTC1 (kinetochore associated 1)
- DTL (denticleless E3 ubiquitin protein ligase adapter)
- PCLAF (PCNA clamp associated factor)
- PCNA (proliferating cell nuclear antigen)
- ST3GAL5 (ST3 beta-galactoside alpha-2,3-sialyltransferase 5)
- RAD51AP1 (RAD51 associated protein 1)
- MCM7 (minichromosome maintenance complex component 7)
- IGF2BP3 (insulin like growth factor 2 mRNA binding protein 3)
- FOSL1 (FOS like 1, AP-1 transcription factor subunit)
- SPC25 (SPC25 component of NDC80 kinetochore complex)
- CENPU (centromere protein U)
- ARHGDIA (Rho GDP dissociation inhibitor alpha)
- FEN1 (flap structure-specific endonuclease 1)
- MAFF (MAF bZIP transcription factor F)
- RND3 (Rho family GTPase 3)
- H2AX (H2A.X variant histone)
- MELK (maternal embryonic leucine zipper kinase)
- NCAPG (non-SMC condensin I complex subunit G)
- FANCI (FA complementation group I)
- RFC3 (replication factor C subunit 3)
- CDCA4 (cell division cycle associated 4)
- EREG (epiregulin)
- CDC25A (cell division cycle 25A)
- NUSAP1 (nucleolar and spindle associated protein 1)
- BRCA1 (BRCA1 DNA repair associated)
- DUSP1 (dual specificity phosphatase 1)
- KIF11 (kinesin family member 11)
- MCM2 (minichromosome maintenance complex component 2)
- FOXM1 (forkhead box M1)
- YKT6 (YKT6 vesicular SNARE protein)
- CCNE2 (cyclin E2)
- CCNA2 (cyclin A2)
- FANCG (FA complementation group G)
- CDC45 (cell division cycle 45)
- TFDP1 (transcription factor Dp-1)
- PLK1 (polo like kinase 1)
- NEIL3 (nei like DNA glycosylase 3)
- GINS2 (GINS complex subunit 2)
- SLBP (stem-loop histone mRNA binding protein)
- KIF18B (kinesin family member 18B)
- RBBP8 (RB binding protein 8, endonuclease)
- PHLDA2 (pleckstrin homology like domain family A member 2)
- STC1 (stanniocalcin 1)
- DKK1 (dickkopf Wnt signaling pathway inhibitor 1)
- JADE2 (jade family PHD finger 2)
- PTX3 (pentraxin 3)
- PCSK1 (proprotein convertase subtilisin/kexin type 1)
- SRPX (sushi repeat containing protein X-linked)
- PTPRO (protein tyrosine phosphatase receptor type O)
- TFPI2 (tissue factor pathway inhibitor 2)
- NET1 (neuroepithelial cell transforming 1)
- DHFR (dihydrofolate reductase)
- TPBG (trophoblast glycoprotein)
- UBE3B (ubiquitin protein ligase E3B)
- MTHFD1 (methylenetetrahydrofolate dehydrogenase, cyclohydrolase and formyltetrahydrofolate synthetase 1)
- STX1A (syntaxin 1A)
- ERAP2 (endoplasmic reticulum aminopeptidase 2)
- ASPM (assembly factor for spindle microtubules)
- LMNB1 (lamin B1)
- GPM6B (glycoprotein M6B)
- DUSP6 (dual specificity phosphatase 6)
- CCN2 (cellular communication network factor 2)
- TOP2A (DNA topoisomerase II alpha)
- MCL1 (MCL1 apoptosis regulator, BCL2 family member)
- MECOM (MDS1 and EVI1 complex locus)
- TK1 (thymidine kinase 1)
- NUP37 (nucleoporin 37)
- CXCL14 (C-X-C motif chemokine ligand 14)
- TLR4 (toll like receptor 4)
- AURKB (aurora kinase B)
- RRM1 (ribonucleotide reductase catalytic subunit M1)
- RRM2 (ribonucleotide reductase regulatory subunit M2)
- MCM4 (minichromosome maintenance complex component 4)
- PMAIP1 (phorbol-12-myristate-13-acetate-induced protein 1)
- PHLDA1 (pleckstrin homology like domain family A member 1)
- ENPP2 (ectonucleotide pyrophosphatase/phosphodiesterase 2)
- DONSON (DNA replication fork stabilization factor DONSON)
- NEMP1 (nuclear envelope integral membrane protein 1)
- RNASEH2A (ribonuclease H2 subunit A)
- MCM3 (minichromosome maintenance complex component 3)
- CDK1 (cyclin dependent kinase 1)
- ZWINT (ZW10 interacting kinetochore protein)
- SPRY2 (sprouty RTK signaling antagonist 2)
- CKS1B (CDC28 protein kinase regulatory subunit 1B)
- TFAP2C (transcription factor AP-2 gamma)
- TRIP13 (thyroid hormone receptor interactor 13)
- RFC5 (replication factor C subunit 5)
- GINS1 (GINS complex subunit 1)
- KLF6 (KLF transcription factor 6)
- UNG (uracil DNA glycosylase)
- F2RL1 (F2R like trypsin receptor 1)
- TIMELESS (timeless circadian regulator)
- MCM10 (minichromosome maintenance 10 replication initiation factor)
- THBS1 (thrombospondin 1)
- ASF1B (anti-silencing function 1B histone chaperone)
- DUT (deoxyuridine triphosphatase)
- MCM6 (minichromosome maintenance complex component 6)
- ATAD2 (ATPase family AAA domain containing 2)

Gene set: LJP005 HS578T 24H-trametinib-0.12
